Organism: Homo sapiens
Source: Enrichr library LINCS L1000 Chem Pert
Set type: genes differentially expressed after treatment with a drug or compound
Resource: https://clue.io/

Up-regulated or higher (87):
- AAK1 (AP2 associated kinase 1)
- ACP1 (acid phosphatase 1)
- ACSF2 (acyl-CoA synthetase family member 2)
- ACTN2 (actinin alpha 2)
- AKAP8L (A-kinase anchoring protein 8 like)
- AMT (aminomethyltransferase)
- AMZ2 (archaelysin family metallopeptidase 2)
- ARHGEF6 (Rac/Cdc42 guanine nucleotide exchange factor 6)
- ATP11B (ATPase phospholipid transporting 11B (putative))
- ATP2B2 (ATPase plasma membrane Ca2+ transporting 2)
- AURKA (aurora kinase A)
- BNIP3 (BCL2 interacting protein 3)
- BSPRY (B-box and SPRY domain containing)
- C5 (complement C5)
- CACNG4 (calcium voltage-gated channel auxiliary subunit gamma 4)
- CAPZA2 (capping actin protein of muscle Z-line subunit alpha 2)
- CASP10 (caspase 10)
- CCL25 (C-C motif chemokine ligand 25)
- CENPC (centromere protein C)
- CEP68 (centrosomal protein 68)
- CFAP410 (cilia and flagella associated protein 410)
- CHST5 (carbohydrate sulfotransferase 5)
- CLU (clusterin)
- CNTN1 (contactin 1)
- CRTAP (cartilage associated protein)
- CRTC3 (CREB regulated transcription coactivator 3)
- CRY2 (cryptochrome circadian regulator 2)
- CSHL1 (chorionic somatomammotropin hormone like 1)
- CZIB (CXXC motif containing zinc binding protein)
- DBNDD1 (dysbindin domain containing 1)
- DECR2 (2,4-dienoyl-CoA reductase 2)
- DICER1 (dicer 1, ribonuclease III)
- DNAH9 (dynein axonemal heavy chain 9)
- DNTTIP2 (deoxynucleotidyltransferase terminal interacting protein 2)
- DUSP26 (dual specificity phosphatase 26)
- DVL1 (dishevelled segment polarity protein 1)
- EIF4B (eukaryotic translation initiation factor 4B)
- ENSA (endosulfine alpha)
- EPAS1 (endothelial PAS domain protein 1)
- EPN2 (epsin 2)
- FNBP1 (formin binding protein 1)
- FRS3 (fibroblast growth factor receptor substrate 3)
- FSCN1 (fascin actin-bundling protein 1)
- G6PC2 (glucose-6-phosphatase catalytic subunit 2)
- GADD45A (growth arrest and DNA damage inducible alpha)
- GDI2 (GDP dissociation inhibitor 2)
- GID8 (GID complex subunit 8 homolog)
- GNAQ (G protein subunit alpha q)
- HSP90B1 (heat shock protein 90 beta family member 1)
- HSPH1 (heat shock protein family H (Hsp110) member 1)
- IGHM (immunoglobulin heavy constant mu)
- JUN (Jun proto-oncogene, AP-1 transcription factor subunit)
- KCNJ12 (potassium inwardly rectifying channel subfamily J member 12)
- KRT5 (keratin 5)
- MAPKAPK5-AS1 (MAPKAPK5 antisense RNA 1)
- MELK (maternal embryonic leucine zipper kinase)
- MIA2 (MIA SH3 domain ER export factor 2)
- MNAT1 (MNAT1 component of CDK activating kinase)
- MYO1F (myosin IF)
- NR4A3 (nuclear receptor subfamily 4 group A member 3)
- NREP (neuronal regeneration related protein)
- OGT (O-linked N-acetylglucosamine (GlcNAc) transferase)
- OSER1 (oxidative stress responsive serine rich 1)
- PHGDH (phosphoglycerate dehydrogenase)
- PLSCR4 (phospholipid scramblase 4)
- POLE2 (DNA polymerase epsilon 2, accessory subunit)
- PPP1R14B (protein phosphatase 1 regulatory inhibitor subunit 14B)
- PRKAG2 (protein kinase AMP-activated non-catalytic subunit gamma 2)
- PTMA (prothymosin alpha)
- RFPL2 (ret finger protein like 2)
- RFX1 (regulatory factor X1)
- RIMS2 (regulating synaptic membrane exocytosis 2)
- RITA1 (RBPJ interacting and tubulin associated 1)
- RNH1 (ribonuclease/angiogenin inhibitor 1)
- RPA2 (replication protein A2)
- RPL31 (ribosomal protein L31)
- SCYL3 (SCY1 like pseudokinase 3)
- SLC25A13 (solute carrier family 25 member 13)
- SLC30A10 (solute carrier family 30 member 10)
- SLC38A6 (solute carrier family 38 member 6)
- SLC38A7 (solute carrier family 38 member 7)
- SLC3A2 (solute carrier family 3 member 2)
- SNAPC3 (small nuclear RNA activating complex polypeptide 3)
- SPPL2B (signal peptide peptidase like 2B)
- STIMATE (STIM activating enhancer)
- TPM1 (tropomyosin 1)
- ZNF586 (zinc finger protein 586)

Down-regulated or lower (39):
TDRD3, F8, DDR1, SH3BP5, PROS1, PPP1R17, ACAD8, LRRC15, DKK3, TATDN2, CEP85, CARMIL1, ATP6V0A1, CMPK1, CEP164, BMP7, FAM149B1, BDH2, SYK, EGFL6, ESRRA, PPAT, ITCH, PCM1, AMDHD2,
BCLAF1, CLDN18, ADK, BCKDHB, ECPAS, EI24, ARID5B, CADM4, CACNA1I, XBP1, KIAA0319L, CACNG5, COMMD8, DNAL4

Gene list: CPC009 A549 6H-geldanamycin-10.0
